Gene list: CRCGN014_HEPG2_24H:L08
Species: Homo sapiens
Database: Harmonizome dataset Carcinogenome Chemical Perturbation Carcinogenicity Signatures
Description: 4-chloro-4'-aminodiphenylether 39.2 um perturbation at 24 h in HEPG2 (Carcinogenome)
Set type: small molecule perturbation
Association: gene-small molecule perturbation associations by differential expression of gene following small molecule perturbation
Measurement: gene expression by L1000 assay

Increased expression (27):
UBQLN2, STK10, LCN2, DDIT4, NUCB2, CARMIL1, RFNG, EIF4EBP1, CDC45, ABCC5, ABHD6, ABCB6, CIAO3, HERPUD1, TRIB3, GFOD1, MTHFD2, ABHD4, MINDY1, DHRS7, MCM3, GDPD5, PCK2, ABL1, GARRE1,
TIMM17B, CEBPD

Decreased expression (27):
IARS2 TLR4 ITGAE ZMIZ1 ST6GALNAC2 ZNF586 TCERG1 ISOC1 PLEKHJ1 GNAS CDK1 CASP3 GOLT1B CCNB2 EPB41L2 CDC20 TUBB6 TOP2A YKT6 MELK LSM6 NRIP1 IER3 PLK1 RBMS3
NDUFC1 AURKB
